Organism: Homo sapiens
Source: Enrichr library LINCS L1000 Chem Pert
Set type: genes differentially expressed after treatment with a drug or compound
Resource: https://clue.io/

Up-regulated or higher (73):
ACAA2, ADCY2, AIMP2, ANKRD27, APAF1, ARHGEF2, ASB1, ATXN2L, BBS9, BCL7C, BFSP2, BGN, BTBD7, CCDC30, CCND2, CD44, CD47, CEBPB, CEP104, CHST3, COPS7B, COPZ1, CRTAP, CTBP2, CYP1A2,
DAXX, DMP1, DNMT1, GGCX, H2AC16, HFE, HNRNPH2, HROB, HTR5A, IDH1, IGF2BP2, IL6ST, IMPG1, INO80B, ITGA4, KAT7, MAP2K3, NOX1, NQO2, NTRK2, OSBPL7, OXA1L, OXCT1, PNLIPRP1, POLR1HASP,
PPP1R14B, PREP, PRPF18, PRUNE1, PYCR3, RASL12, RFX1, RPN1, SFRP1, SH3BP5, STAT5B, TCEAL4, TFDP1, TGFBR2, UMPS, XPNPEP1, ZNF783, ZNF839, ZNF93, ZNHIT2, ZPBP, ZRSR2, ZSCAN12

Down-regulated or lower (66):
AAK1, ABCC3, ABCC6, ACO2, ACRV1, ADCY2, ADH5, AHNAK, AKAP13, AKTIP, ALDH3A2, ALDH6A1, AMDHD2, ANO10, APBA1, APOC4, ARID5B, ARL4D, ASGR2, ATF4, ATP2A3, ATXN7L1, BCL7A, BEND5, BLK,
BMAL1, C2orf68, C2orf72, CARHSP1, CCL11, CD6, CDCP1, CELA2B, CENPN, CHD5, CLDN11, CLDN7, CRB1, CSNK2A1, CTNNA1, DGCR6L, EHD1, EPB41L1, EPX, FAM13A, FGA, FOXJ3, FZD2, GJD2, GLRX,
GTF2E2, GYPA, H4C4, IGFBP1, IGFBP2, IGSF3, KDELR2, PDIA6, PLS1, PNMA2, PRKAR1A, RRN3, SMNDC1, TMEM267, UTP25, ZNF132

Gene set: CPC001 HCC515 24H-sb 225002-10.0
